Organism: Homo sapiens
Source: Harmonizome dataset LINCS L1000 CMAP Signatures of Differentially Expressed Genes for Small Molecules
Set type: small molecule perturbation
Association: gene-small molecule associations by differential expression of gene following small molecule perturbation
Measurement: gene expression by L1000 assay

Increased expression (93):
SST, VCAN, SLC30A1, SGCE, GAS1, OPN3, NR2F2, SEZ6L2, SCG2, SKAP2, ADH1B, GULP1, OSR2, TPBG, MEIS1, MMD, RTN2, ELK3, HEY1, OAT, MITF, PROM1, L1CAM, GALNT14, NEFL,
EREG, NAMPT, KLK6, SRGN, SPON1, NNMT, MLLT11, RO60, AHNAK2, METRN, TAC1, BEX3, C1QTNF3, SPP1, S100A7, GPM6B, VWA5A, JARID2, ADAMTS1, SNAP25, NR4A2, TFPI, PRAF2, IFITM2, SLC2A3,
LAMB1, H1-2, HOXB2, EYA1, LAMA3, HEBP1, HOXA5, CRISP3, PCSK1, TFPI2, CCNE2, VAT1, DHRS7, TGM2, XIST, PBX1, ANO10, AP1S2, STMN2, NRIP1, STOM, C3, MXI1, RGS1, FGG,
TSPAN13, LAMA4, REEP1, AKAP12, CTSC, ST6GAL1, PELI2, TMOD1, LRRC17, CLU, PCDH7, SLC26A2, BEX1, HSPA1A, 1060P11.3, H2BC12, FYN, LAPTM4B

Decreased expression (65):
- NKX3-1 (NK3 homeobox 1)
- CCL2 (C-C motif chemokine ligand 2)
- BMP2 (bone morphogenetic protein 2)
- THY1 (Thy-1 cell surface antigen)
- CTSZ (cathepsin Z)
- CBR3 (carbonyl reductase 3)
- AGA (aspartylglucosaminidase)
- GBP1 (guanylate binding protein 1)
- RPS4Y1 (ribosomal protein S4 Y-linked 1)
- RFX5 (regulatory factor X5)
- SCUBE2 (signal peptide, CUB domain and EGF like domain containing 2)
- PTX3 (pentraxin 3)
- AUTS2 (activator of transcription and developmental regulator AUTS2)
- KLK11 (kallikrein related peptidase 11)
- TFF3 (trefoil factor 3)
- EIF1AY (eukaryotic translation initiation factor 1A Y-linked)
- KRT15 (keratin 15)
- COXFA4L2 (cytochrome c oxidase hypoxia associated subunit FA4L2)
- NIBAN1 (niban apoptosis regulator 1)
- DLK1 (delta like non-canonical Notch ligand 1)
- MFAP5 (microfibril associated protein 5)
- GAS2L1 (growth arrest specific 2 like 1)
- STAT1 (signal transducer and activator of transcription 1)
- HSPA2 (heat shock protein family A (Hsp70) member 2)
- KANK1 (KN motif and ankyrin repeat domains 1)
- EGF (epidermal growth factor)
- CXCL10 (C-X-C motif chemokine ligand 10)
- FGFR3 (fibroblast growth factor receptor 3)
- MTARC1 (mitochondrial amidoxime reducing component 1)
- LSM5 (LSM5 homolog, U6 small nuclear RNA and mRNA degradation associated)
- KRT16 (keratin 16)
- MARCKS (myristoylated alanine rich protein kinase C substrate)
- CXCL11 (C-X-C motif chemokine ligand 11)
- MYBL1 (MYB proto-oncogene like 1)
- DKK1 (dickkopf Wnt signaling pathway inhibitor 1)
- PTS (6-pyruvoyltetrahydropterin synthase)
- SNX7 (sorting nexin 7)
- HACD1 (3-hydroxyacyl-CoA dehydratase 1)
- GSTT1 (glutathione S-transferase theta 1)
- MICALL1 (MICAL like 1)
- EFS (embryonal Fyn-associated substrate)
- DDAH1 (dimethylarginine dimethylaminohydrolase 1)
- ICAM1 (intercellular adhesion molecule 1)
- JUP (junction plakoglobin)
- NFKBIA (NFKB inhibitor alpha)
- DDX3Y (DEAD-box helicase 3 Y-linked)
- PLBD1 (phospholipase B domain containing 1)
- ADI1 (acireductone dioxygenase 1)
- PLP2 (proteolipid protein 2)
- MMP3 (matrix metallopeptidase 3)
- IL1RN (interleukin 1 receptor antagonist)
- CD9 (CD9 molecule)
- SLC5A3 (solute carrier family 5 member 3)
- HBB (hemoglobin subunit beta)
- ACYP2 (acylphosphatase 2)
- KRT17 (keratin 17)
- DNAJB6 (DnaJ heat shock protein family (Hsp40) member B6)
- ISG20 (interferon stimulated exonuclease gene 20)
- KDM5D (lysine demethylase 5D)
- SCCPDH (saccharopine dehydrogenase (putative))
- CXCL9 (C-X-C motif chemokine ligand 9)
- S100P (S100 calcium binding protein P)
- GSAP (gamma-secretase activating protein)
- FBP1 (fructose-bisphosphatase 1)
- KRT13 (keratin 13)

Gene set: BRD-K81418486_vorinostat_HA1E_24_h_3.33_um
